# BRD-A65767837_HYDROCORTISONE ACETATE_HCC515_6.0_h_10.0_um

Organism: Homo sapiens
Source: Harmonizome dataset LINCS L1000 CMAP Signatures of Differentially Expressed Genes for Small Molecules
Set type: small molecule perturbation
Association: gene-small molecule associations by differential expression of gene following small molecule perturbation
Measurement: gene expression by L1000 assay

Increased expression (81):
1060P11.3, ADRB2, BIRC3, C3, CEACAM6, CERS6, CFB, CXCL2, CYP3A5, CYP4B1, DCN, DEPP1, DLG5, DLK1, DUSP1, EXT1, FBLN1, FCGBP, FGFR3, FKBP5, FOSB, GADD45B, GJA1, GLUL, GOLGA8A,
HOMER2, HP, IFITM2, KRT19, KRT23, KRT5, LCN2, LTBP1, LTF, MAOA, MAOB, MBNL2, MMP7, MT1E, MT1F, MT1G, MT1H, MT1HL1, MT1M, MT1X, MUC1, NBPF10, NEAT1, NFKBIA, NNMT,
NOTCH1, PDGFRA, PDZK1IP1, PER1, PIK3R1, PLAAT4, PRR15L, PTPRC, PXDN, RIN2, RTN3, S100A8, S100A9, SCGB2A1, SERPINA1, SERPINA3, SERPINF1, SIK1, SLC26A2, SLC4A4, SLPI, STAR, SYBU, TPD52L1, TSC22D3,
TXNIP, VNN1, XK, ZBTB16, ZFP36, ZFP36L2

Decreased expression (41):
AKIRIN1 AKR7A2 ARL4C ASCL1 CADM1 CDH2 COTL1 CRK CSRP2 CXCL14 DCBLD2 DLX2 DUSP4 FABP7 FGF13 FOSL1 FOXG1 IGF2BP3 LGALS1 NEFL NETO2 NFIB NR2F1 NTRK2 PHLDA1
PKIA PRKACB RELB SLC7A11 SMARCA1 SPARC STC1 SYT11 TBC1D31 TENT5A TGFBI TGOLN2 TMSB15A TUBB2B UCHL1 ZMAT3
